Organism: Mus musculus
Source: Enrichr library Aging Perturbations from GEO
Set type: genes differentially expressed between older and younger samples
Resource: http://www.ncbi.nlm.nih.gov/geo/

Up-regulated or higher (288):
1110059G02Rik, 2610016A17Rik, Abhd17a, Acaa1a, Acadm, Acbd4, Acsl1, Acta1, Adipor1, Aebp1, Akr1a1, Aldh2, Aldh3a2, Aldoa, Amfr, Amy1, Anxa5, Anxa6, Ap3d1, App, Arl6ip5, Arpc3, Atp2a1, Atp5mc3, Atp5mj,
Atp6v0a1, Atp6v1b2, Bcat2, Bcl9l, Blcap, Btg1, C1qc, C3, C4a, C9orf72, Capns1, Card10, Carhsp1, Ccl5, Ccl8, Ccl9, Cd1d1, Cd300lg, Cd47, Cd59a, Cd63, Cd74, Cdk16, Cdo1, Cfp,
Chst1, Cidec, Ckb, Clec2d, Cma2, Cmpk1, Col1a1, Col4a1, Col4a2, Cox6a1, Cox6c, Crct1, Cs, Csprs, Cst3, Cstb, Cyb5a, Cyp2e1, Cyp2f2, Dcn, Dctn3, Dgat2, Dlst, Dnajc7, Dram1,
Dstn, Ecm1, Eef1a1, Eif3l, Eif4a2, Eif4ebp2, Eif4h, Emp1, Enpp5, Ergic1, F13a1, Fads1, Fam120a, Fbxo21, Fcna, Fscn1, Fxyd6, G0s2, Gabarap, Gapdh, Gas6, Glb1l2, Glrx, Glrx5, Gltp,
Gm6988, Gnai2, Gpc1, Gpnmb, Gpx3, Gpx4, Gsto1, H2-D1, H2bc11, H2bc7, H6pd, Hba-a1, Hbb-bs, Hbb-bt, Hebp1, Hgsnat, Hipk2, Hnrnpl, Hsd11b1, Hsd17b12, Hsd3b7, Hsp90b1, Hspa8, Hspb6, Htra3,
Idh1, Idi2, Ifitm3, Igfbp4, Igfbp5, Inmt, Irgm2, Irs3, Iscu, Itm2b, Jtb, Kdm2a, Krt14, Krt17, Krt79, Laptm4a, Lbh, Ldha, Lep, Lgals3bp, Lmo4, Lox, Ly6a, Ly6e, Mapk14,
Mcpt4, Mest, Mfge8, Mfn2, Mgl2, Mgll, Mknk2, Mmd, Mmp2, Mocs1, Mrc1, Mrps6, mt-Co2, Myl1, Mylpf, Nadk, Ndrg2, Ndufa1, Ndufa12, Ndufa9, Ndufs7, Nedd9, Nek9, Nfe2l1, Npm1,
Npr3, Nrp1, Nupr1, Ormdl3, Oxct1, P4hb, Pabpn1, Palmd, Pcbp2, Pcyox1, Pdia3, Phlda1, Pik3r1, Plekha2, Plin4, Plpp3, Pnisr, Pon2, Ppa1, Ppp1r9b, Prdx5, Prelp, Prkaca, Prr13, Psapl1,
Psat1, Psmd1, Psme3, Pvalb, Pygb, Rab2a, Rab5c, Rabac1, Rasa1, Retnla, Rhob, Rnf187, Rpl28, Rpl35, Rpl37, Rpl38, Rplp1, Rplp2, Rps11, Rps12, Rps27l, Rps29, Rps4x, Rragc, Rras,
Rtcb, Rtl8a, S100a1, S100a11, S100a13, Sav1, Scara5, Sdr39u1, Sec61g, Selenow, Serinc1, Serping1, Setd1b, Sfrp5, Sgpp1, Slc25a3, Slc25a5, Slc27a1, Slc6a6, Slc7a10, Smoc1, Smpdl3a, Snhg11, Sod1, Sod3,
Xdh, Sort1, Sp140l2, Srsf1, Sspn, Sult1a1, Syap1, Syp, Tax1bp1, Tgfbi, Thbs2, Timp2, Timp4, Tmbim6, Tmem109, Tmem45b, Tmem59, Tmsb10, Tmsb4x, Tnnc2, Tnni2, Tomm6, Trak1, Trf, Trim8,
Ttc7b, Tubb4b, Uap1, Ubb, Ubb-ps, Uba52, Uqcr10, Uqcrh, Vegfb, Ywhab, Zbtb20, Zeb1os1, Zfand3

Down-regulated or lower (312):
Aacs, Loricrin, Acly, Acss2, Actb, Adamts2, Adipoq, Adipor2, Adissp, Adprh, Agpat2, Alad, Alas1, Amy2a5, Angptl4, Antkmt, Anxa2, Aoc3, Aplp2, Apoe, Aqp1, Arhgef3, Atf4, Atf5, Atox1,
Atp1b3, Atp5f1b, Atp5if1, Atp5pd, Bag1, Bgn, Btf3, C1qtnf9, Cav1, Cavin2, Ccdc3, Ccl21a, CCL21C, Ccnd1, Cd164, Cd52, Cd79b, Cenpb, Ces1d, Ces1f, Cfd, Chchd1, Chchd10, Cidea, Cish,
Cldn5, Copa, Coro1a, Coro1c, Cox4i1, Cox8b, Coxfa4, Crip2, Csnk2a2, Ctsb, Cyc1, Cytip, D8Ertd738e, Dbi, Dbp, Degs1, Dhx32, Dap3, Dmac1, Dok3, Dtnbp1, Dynlt3, Ech1, Eef1g, Egr1,
Eif1, Eif3d, Eif3f, Eif3g, Eif3i, Eif4a3, Eif4ebp1, Eno1, Erich5, Erp29, Esam, Etfa, Etfb, Ets2, Fabp4, Fcmr, Ffar2, Fhl1, Fkbp1a, Fmc1, Fth1, Ftl1, Gfus, Gimap6, Glycam1,
Gm10029, Gm12816, Gpihbp1, Gpx1, Gpx8, Gsn, Gspt1, Gstk1, Gstm1, Gstz1, H2-Aa, H2-Ab1, H2-Eb1, H2-K1, H2-T5, H2ac10, H2ac13, H2ac18, H2ac20, H2ac22, H2ac7, H3c13, H3f3b, Hadhb, Hibadh,
Higd2a, HIST1H2AP, Hmgn3, Hsd17b10, Hsd17b8, Hspb8, Idh2, Ifi27l2a, Igfbp7, Il4i1, Inafm2, Itgb5, Klhdc2, Krt10, Lasp1, Ldb1, Lgals1, LOC100041504, Lpar6, Lpl, Lrg1, Lrp10, Lrpap1, Lsm4, Lypla2,
Mapre1, Matr3, Med28, Mgst1, Mien1, Mif, Mrap, Mrpl17, Mrpl2, Mrpl36, Mrps17, Mrps24, mt-Atp6, mt-Cytb, mt-Nd1, mt-Nd4, mt-Nd4l, Psap, Mtch1, Mup2, Mvb12a, Myl6, Ndn, Ndufa13, Ndufa3, Ndufab1,
Ndufb3, Ndufv1, Nme1, Nme2, Nrdc, Nrep, Nrm, Oaz1-ps, Pank3, Park7, Pdlim1, Pfn1, Pgm2, Phlda3, Pi16, Plod3, Plvap, Pnpla2, Poldip2, Polr2l, Pomp, Ppib, Ppic, Ppp1r1a, Ppp2ca,
Prdx1, Prkd2, Prnp, Psma2, Psma5, Psma7, Psmb4, Psmc2, Psmc4, Psmd4, Pwwp3a, Rab3d, Ramp2, Rap1b, Rarres2, Rasl12, Rbx1, Rgcc, Rhbdf1, Rn18s, Rnaset2b, Rnpepl1, Rpl12, Rpl18, Rpl18a,
Rpl23, Rpl24, Rpl26, Rpl27, Rpl27a, Rpl29, Rpl3, Rpl31, Rpl32, Rpl36al, Rpl36a, Rpl41, Rpl9, Rpn2, Rps10, Rps12-ps24, Rps14, Rps16, Rps19, Rps2, Rps21, Rps3a1, Rps6, Rps7, Rps8, Rps9,
S100a10, Saraf, Sbk1, Scd1, Selenoh, Selenop, Sem1, Septin2, Serpina3n, Serpinh1, Sfxn1, Shisa5, Sif1, Slc25a1, Mup1, Slc25a28, Slc35b1, Slco2b1, Snhg18, Snrpd2, Sod2, Srrm2, Stt3b, Suds3, Supt6,
Syvn1, Tagln2, Taldo1, Tax1bp3, Tbca, Thrsp, Tm2d2, Tmem147, Tmem176b, Tmem242, Tmem256, Tpi1, Trap1, Trappc4, Triobp, Tuba1a, Tuba1b, Tubb5, Txnip, Uaca, Ube2l3, Ubg, Ubxn1, Uqcc2, Use1,
Vcp, Vdac2, Vps28, Xbp1, Ybx1, Ywhag, Ywhaq, Zcrb1, Zdhhc4, Zyx

Set: Mouse inguinal fat 5 months vs 24 months GSE25325 aging:279
Study: GSE25325
